# BRD-K05804044_AZ-628_HT29_24_h_3.33_um

Organism: Homo sapiens
Source: Harmonizome dataset LINCS L1000 CMAP Signatures of Differentially Expressed Genes for Small Molecules
Set type: small molecule perturbation
Association: gene-small molecule associations by differential expression of gene following small molecule perturbation
Measurement: gene expression by L1000 assay

Increased expression (103):
PDZK1IP1, PXDN, TNFSF10, DBT, ANKRD36B, SLC2A3, ADD3, C14orf132, SH3BGRL, VPS13C, PPP1R3C, YTHDF1, CELF2, GLRX, FOXN3, STC2, NPC2, CES1, WFDC2, PLEK, RNASE4, CXCL8, KLHL24, PBXIP1, SELENBP1,
BTG1, SLC2A10, PIK3C2B, TRIM2, ACKR3, IRF9, ZNF91, GPATCH8, AAMDC, SULF1, CEP350, MLPH, YPEL5, CEACAM6, MGST3, NCAM1, ERBB4, EGFL6, CCDC92, MAP2K5, 1060P11.3, SYT17, CSTA, FOXO4, PROM1,
TCN1, CHIC2, GSDMB, BEX1, TOB2, TUBA1A, PIK3R1, WDTC1, TRIM22, NOTCH2NLA, LCN2, LYZ, FBN2, CASP1, GOLGA8A, GALNT6, FCGBP, REG1A, MVP, SPINT1, CAPG, PHYH, SOX4, MINDY1, FZD2,
PIK3IP1, NUPR1, RPS5, CASP7, CPNE3, RSRP1, GALC, HLA-DQA1, MAPT, ERBB3, UCP2, DACH1, LGALS1, CRELD2, VWA5A, CCND2, RGS1, IDS, WIPI1, HLA-E, CFB, SAT1, SULT1A1, NAV2, CCNG2,
PLAAT4, ARMCX1, RETREG1

Decreased expression (81):
ABCE1, AGPAT5, AQP1, ASNS, BAG2, BOP1, C1QBP, C7, CD320, DDX10, DKC1, DKK1, DUSP6, EIF5A, ENO1, FABP5, FASN, FGFR2, FLNA, FOSL1, GINS2, GRPEL1, GRWD1, HPRT1, HSP90AA1,
HSPA8, HSPD1, HSPH1, ID1, INPP1, LEF1, MAGEA3, MAGEA6, MALL, MCM4, MRPS12, MTHFD2, MYC, NELL2, NME1, NOC3L, NOLC1, NOP56, NR1H2, ODC1, PAICS, PDLIM1, PHLDA1, PLEC, PNP,
POLE2, PPAT, PPIF, PRDX4, PRMT1, PSMG1, PUS7, PYCR1, RAN, RCC1, RFC3, RIOX2, S100A2, SEH1L, SERBP1, SFN, SLBP, SLC35F2, SLC7A5, SNRPB, SRM, SRP72, SUV39H1, TCTN1, TFRC,
TGFBR2, TM4SF1, TNFRSF12A, TSPAN4, TYMS, USP13
